SRP9
Homo sapiens, Harmonizome dataset CM4AI KOLF21J CRISPRi Gene Perturbation Atlas

signal recognition particle 9kDa.  (NCBI Entrez Gene Database, 6726)

Set type: gene perturbation
Association: gene-gene perturbation associations by differential expression of gene A following perturbation of gene B
Measurement: gene expression by RNA-seq

Increased expression (366):
PTGS2, GPT, OR5A2, ORMDL1, SLC39A5, GPRASP1, CD226, CYP3A4, GOLGA7B, PSAT1, LOC124905976, FGF9, PTP4A1, KIAA1755, LGALS4, NXPE1, GOLGA6L4, CKM, LDHC, CATSPER3, RTP3, RTP4, HAND1, SLC22A9, C5orf46,
GALNT5, TLCD2, KCNJ15, MS4A13, FUT5, SLITRK1, ID3, AMER3, NUTM2B, TACR2, ALG10B, WFDC10A, APOL1, GCM1, LPA, OR14A2, HAPLN2, ESR1, FRMPD1, SEMA3G, ARGFX, PRR4, TRPM1, TRPM5, AGR2,
CYP2A13, OR2AG1, KCNJ5, KCNJ1, RPLP1, TRH, WDR87, ZNF503, RNF17, XPNPEP2, RSPO3, PERM1, KNG1, RRAD, SPINK7, PDIA2, CELA3B, PCDHB7, RAB19, BSND, OR2B6, HORMAD1, UNC13C, PNMA5, ADH1A,
NDRG1, CACNG1, TMEM217, OR52B2, KCNE1, FOXD1, NEUROG2, PCDHA2, PCDHA3, KLHL33, SPINK14, RPL39, IL12RB1, OR5H6, TAS2R1, COL19A1, P2RY6, GUCA1C, SPDYE6, DNAI2, ADGB, PTGFR, GCKR, TRPV5, VSX1,
KLHL41, UNC93A, TMEM139, AGXT2, VWA3B, ISL2, C3AR1, ZCCHC18, P2RX2, GBP2, BAHCC1, PCDHGA4, C2CD4B, PRM1, ERICH6B, HAVCR1, SLC47A2, CPA3, CDH10, RCVRN, CCDC27, RSPH10B, CDRT15L2, FAM135B, KRTAP10-6,
OR8J1, MEPE, CTXND1, LOC124904411, SMIM42, CIROZ, SPMAP2L, DMRTB1, H2BW2, CSF1R, PPDPFL, ANKRD55, SPINK9, CTSS, DAPL1, HSPD1, DUSP29, CHCT1, RGS8, LYPD5, CHST5, SPI1, STARD6, SPATA22, ZNF132,
CH25H, MBOAT4, HSPA8, MR1, SMKR1, CLDN34, EFCAB3, FNDC8, FNDC9, CCDC152, TAS1R2, PLEK2, ZAR1L, GDF9, RNF19A, CABP7, IL16, LTF, REP15, EHF, PLCZ1, TRIM31, KLHL1, SLC2A5, PKD2L1,
SMIM23, HSPA1L, ARID5A, CYP51A1, FRMPD2, HSD3B7, GRID1, ANKRD10, KCTD4, RPLP2, HSP90AA1, LBP, KRT18, ZBTB35, HSP90AB1, KCTD6, TMED6, RIPOR2, NFYA, SESN2, MTRF1L, GALNT8, RPL13A, AAAS, RPS18,
ETFRF1, CDS2, GM2A, HMGCS1, SLC2A1, HSPA1B, PHB1, SLC7A11, TARS1, RPL30, SUMO2, RASGRP2, RPS5, STK16, FBL, RPS14, ZBTB46, SPCS2, RPS15A, DPH3, LRRC8C, PRDX1, EEF1A1, RPS15, DNAJC1,
EIF1, SLC25A23, LIF, ERFE, CCNB1IP1, TMEM41B, ZNHIT1, EEF2, RAPGEF4, FOXO6, RBIS, OCLN, RPS2, ZNF749, RACK1, HSPB1, RTN2, AKAP17A, SERINC3, CDKN3, RAB33A, SPTSSB, TSHZ3, KCNK5, ZFPM1,
TSEN15, EIF5A2, FGFBP3, TPRA1, DNAJA1, CHCHD7, ECM2, BSCL2, RPL10A, RPL21, AQP5, CC2D2B, TMEM82, STAT3, FSD2, ADA2, LINC02798, ZMYM5, MBD3, RPS6, RPL23, TASOR2, COX4I1, HSPA1A, SPCS1,
CDK7, DHRS7, AACS, ZCCHC2, RPL28, TENM2, ZNF695, EEF1B2, COX7A2L, NIPSNAP1, ASMTL, SARS1, PPM1A, RFX4, MEOX2, PLPP2, YBX2, RPS12, TECPR1, CHAC1, SNU13, MACF1, MYO1B, FLII, SPATA32,
FDFT1, NDUFA11, MTARC2, TSTD1, CCNQ, CYC1, ZBTB32, SLC5A4, AKIRIN1, DVL1, RNF135, CEBPG, MAK16, TIGD1, RPSA, FDPS, CNKSR1, FIG4, CDC42, NR6A1, CACYBP, KRT8, OTUD6B, USP19, LIN28A,
SCP2, PRR14, HS3ST3B1, POLR2J, RPS9, TTF2, MSMO1, PABIR3, RPS20, CCDC73, NOL3, RBMX2, NYNRIN, DNAJB1, HARS1, DRAP1, SSR3, FRZB, PPP1R8, SEPHS1, MECP2, RPS19, C6orf62, FLYWCH1, YARS1,
PARP2, RPL18A, THRB, SAC3D1, NDUFB1, RSL24D1, RPL32, RCHY1, TICRR, CTCFL, TTC19, DDIT4, PUS1, PHF5A, TRIML2, PAQR8

Decreased expression (190):
DACT1, VAV1, UGP2, DSEL, RASSF6, TRIM72, MFSD6L, ZNF326, SSUH2, DNAH10, LYSMD1, RCSD1, KCNE3, SRP9, POLD1, ALDH1A1, NUDT18, RAMP1, CFAP54, DIMT1, ILF3, CDC5L, SLA2, GFI1B, TUBA3D,
ACTA1, LGR5, LDHAL6A, VPREB3, SERTM1, FAM90A1, MS4A12, C19orf38, ALLC, KCNH3, RFPL3, CD160, NANOS3, STOX2, CD96, OMA1, ZIC4, FBXL22, CYP26B1, MELK, PLET1, INSM1, SMIM38, MGAM, ZPBP,
ADRA2A, CRHR1, CBLIF, TMPPE, ZNF813, COL5A2, ARL9, FBXO32, SPTB, DUSP22, SLC39A10, ZNF146, TFDP1, RERE, LAT2, SYDE1, STPG1, SKIL, VILL, PDIA3, XDH, SYT3, DPYD, EPM2AIP1, C2CD5,
CDH18, KLF5, TMT1B, FMO5, RIBC2, LRRTM1, MRPL12, ZBTB49, TYW1B, HEBP2, ADPRH, GDF5, REXO4, MT2A, TXNIP, ATP5F1B, ARHGAP17, ATP2B1, SYNJ2, ADCY8, MED31, TM4SF18, TRAF1, BASP1, NRN1L,
APPL1, CCDC88B, ATAD2, DNAJC13, SF3B3, CALCR, SMAD3, DOC2B, SP140L, MMP2, TARS2, SHARPIN, CHAF1B, RECQL4, IL11RA, IRX3, PHLDA2, LYG2, UBR3, LRIG3, VEGFC, OXTR, TSSK6, SDR42E2, FKBPL,
SYCE3, ZBTB7C, CNMD, MAX, ARID1B, C7orf25, MRO, PLAT, NCOA5, ZNF687, AAMDC, POLR2A, FBXO24, IAH1, APCDD1L, MT1E, PITHD1, MGAT4C, CTNNA3, MAPRE2, TAGLN, ACD, ZNF25, CR1, BORA,
ACADSB, P3H4, CWC22, ROBO2, ZNF428, POLR2B, DHX38, FMN1, STX6, HCFC1, MT1X, SMC5, DOCK2, ASB14, NAT14, COLQ, ERICH6, IRX2, GRN, FAM124A, MGAT2, SHROOM4, BANP, S100A13, RAB11FIP4,
ZNF572, MYO1E, TCHP, PTPRU, EFR3B, CTSA, PLIN2, MBOAT1, MPZL2, ADIRF, PRCD, NRIP2, LEFTY2, SYN3, POLR3H
